Set: cinchonidine-2772
Species: Homo sapiens
Database: Harmonizome dataset CMAP Signatures of Differentially Expressed Genes for Small Molecules
Set type: small molecule perturbation
Association: gene-small molecule associations by differential expression of gene following small molecule perturbation
Measurement: gene expression by microarray

Increased expression (98):
ALDH3B2 APOE ARAP1 ARHGEF17 ARL4C ARTN ARVCF BACH1 BAIAP3 BET1L BUB1 CARTPT CASP8 CATSPERZ CCDC134 CD248 CDK13 CEACAM5 CHML CLBA1 CLIP1 CNTN1 COL3A1 CPNE7 CSF1R
CYP1A1 CYP1B1 FADS2 FDX1 FSTL1 FURIN GAD2 GGT1 GNG13 GPR22 HDAC5 HEY2 HMOX1 HOXA1 IGKV1D-13 IL1RAPL2 ING4 IRF2BP1 JAK2 KLHL24 KRT19P2 LAT2 LEFTY1 LMAN1 LRRC14
MAP4 MC2R MEF2D MID1 MIER2 MINK1 MMD MYL4 MZT2B NCS1 NOP16 P2RY6 PCNX1 PDE4C PDE6B PHF14 PKNOX2 PLAU PLK3 PLXNB3 PORCN PTPN11 PTTG3P PXN RETN
RFXAP RO60 SARM1 SEMA6A SFI1 SLC48A1 SLC9A8 SPEG ST3GAL5 TREX1 TRIO TTLL4 UGT2B28 URB1 VEGFA VIPR1 VPS37A WNT16 YIF1B YTHDC1 ZFP36L1 ZNF236 ZNF551

Decreased expression (99):
- MAST3 (microtubule associated serine/threonine kinase 3)
- HERC6 (HECT and RLD domain containing E3 ubiquitin protein ligase family member 6)
- NPFFR1 (neuropeptide FF receptor 1)
- PCDHA6 (protocadherin alpha 6)
- NPTX2 (neuronal pentraxin 2)
- LRCH3 (leucine rich repeats and calponin homology domain containing 3)
- KIF13A (kinesin family member 13A)
- RNF126P1 (ring finger protein 126 pseudogene 1)
- PCYT2 (phosphate cytidylyltransferase 2, ethanolamine)
- ARL15 (ARF like GTPase 15)
- GABRB2 (gamma-aminobutyric acid type A receptor subunit beta2)
- RAB3A (RAB3A, member RAS oncogene family)
- RAB3D (RAB3D, member RAS oncogene family)
- DNAJA4 (DnaJ heat shock protein family (Hsp40) member A4)
- HDAC11 (histone deacetylase 11)
- ZNF282 (zinc finger protein 282)
- FSTL3 (follistatin like 3)
- CLDN15 (claudin 15)
- SCAI (suppressor of cancer cell invasion)
- DNALI1 (dynein axonemal light intermediate chain 1)
- BTBD2 (BTB domain containing 2)
- GNG4 (G protein subunit gamma 4)
- NFE2L3 (NFE2 like bZIP transcription factor 3)
- LRFN3 (leucine rich repeat and fibronectin type III domain containing 3)
- PAQR6 (progestin and adipoQ receptor family member 6)
- EVPL (envoplakin)
- EPHA2 (EPH receptor A2)
- HTR1E (5-hydroxytryptamine receptor 1E)
- UNC119 (unc-119 lipid binding chaperone)
- TRABD (TraB domain containing)
- B3GALT4 (beta-1,3-galactosyltransferase 4)
- ITIH2 (inter-alpha-trypsin inhibitor heavy chain 2)
- PLEKHB1 (pleckstrin homology domain containing B1)
- TFRC (transferrin receptor)
- TRAIP (TRAF interacting protein)
- C1QTNF3 (C1q and TNF related 3)
- NTF3 (neurotrophin 3)
- CNPY3 (canopy FGF signaling regulator 3)
- COPZ2 (coat protein complex I subunit zeta 2)
- ORAI3 (ORAI calcium release-activated calcium modulator 3)
- JMJD4 (jumonji domain containing 4)
- ARRB1 (arrestin beta 1)
- LHX1 (LIM homeobox 1)
- CBX8 (chromobox 8)
- PIK3R2 (phosphoinositide-3-kinase regulatory subunit 2)
- NOL12 (nucleolar protein 12)
- ERN2 (endoplasmic reticulum to nucleus signaling 2)
- CORT (cortistatin)
- ZW10 (zw10 kinetochore protein)
- LAMB2 (laminin subunit beta 2)
- SETD1A (SET domain containing 1A, histone lysine methyltransferase)
- ALAS1 (5'-aminolevulinate synthase 1)
- IL15RA (interleukin 15 receptor subunit alpha)
- GPR143 (G protein-coupled receptor 143)
- ACTL8 (actin like 8)
- CAMK1D (calcium/calmodulin dependent protein kinase ID)
- CHAC1 (ChaC glutathione specific gamma-glutamylcyclotransferase 1)
- CDC42EP2 (CDC42 effector protein 2)
- ZNF639 (zinc finger protein 639)
- FLT4 (fms related receptor tyrosine kinase 4)
- N4BP3 (NEDD4 binding protein 3)
- C19orf73 (chromosome 19 open reading frame 73)
- CRELD1 (CRELD disulfide isomerase 1)
- TMEM121 (transmembrane protein 121)
- PARD6A (par-6 family cell polarity regulator alpha)
- IL4R (interleukin 4 receptor)
- DVL1 (dishevelled segment polarity protein 1)
- SLC37A1 (solute carrier family 37 member 1)
- KRT24 (keratin 24)
- PTDSS2 (phosphatidylserine synthase 2)
- ASIC3 (acid sensing ion channel subunit 3)
- ADCY7 (adenylate cyclase 7)
- FAM174C (family with sequence similarity 174 member C)
- KCNN1 (potassium calcium-activated channel subfamily N member 1)
- KIF16B (kinesin family member 16B)
- GTF3C5 (general transcription factor IIIC subunit 5)
- BCORL1 (BCL6 corepressor like 1)
- GFPT2 (glutamine--fructose-6-phosphate transaminase 2)
- CASP3 (caspase 3)
- CLCF1 (cardiotrophin like cytokine factor 1)
- MITF (melanocyte inducing transcription factor)
- DBF4B (DBF4B-CDC7 kinase regulatory subunit)
- CCNK (cyclin K)
- RLN1 (relaxin 1)
- CEACAM4 (CEA cell adhesion molecule 4)
- ZNF286A (zinc finger protein 286A)
- PLEKHO2 (pleckstrin homology domain containing O2)
- TCTN2 (tectonic family member 2)
- ADPRM (ADP-ribose/CDP-alcohol diphosphatase, manganese dependent)
- FXYD5 (FXYD domain containing ion transport regulator 5)
- TICAM1 (TIR domain containing adaptor molecule 1)
- PCDHB13 (protocadherin beta 13)
- RHPN1-AS1 (RHPN1 antisense RNA 1)
- CACNA2D2 (calcium voltage-gated channel auxiliary subunit alpha2delta 2)
- RNF43 (ring finger protein 43)
- NHEJ1 (non-homologous end joining factor 1)
- SLC29A3 (solute carrier family 29 member 3)
- HOXC8 (homeobox C8)
- PRRG4 (proline rich and Gla domain 4)
